Organism: Homo sapiens
Source: Enrichr library LINCS L1000 Chem Pert
Set type: genes differentially expressed after treatment with a drug or compound
Resource: https://clue.io/

Up-regulated or higher (25):
APOD, ARHGAP28, BRCA2, CA12, CBFA2T2, CCKAR, CCL5, CHRDL1, CLTA, CRISP1, DSG2, EHMT1, GRM4, HLF, HLTF, MELK, NAXD, NOTCH1, NQO2, OXA1L, PPP1R14B, PTPRO, RAB27A, RFX1, SLC38A7

Down-regulated or lower (7):
- SPEN (spen family transcriptional repressor)
- BEND5 (BEN domain containing 5)
- RASA1 (RAS p21 protein activator 1)
- APBB2 (amyloid beta precursor protein binding family B member 2)
- POP4 (POP4 ribonuclease P/MRP subunit)
- CCNH (cyclin H)
- ANK2 (ankyrin 2)

Set: CPC005 MCF7 6H-tamoxifen, 4-hydroxy-, (z)--10.0
